# CRCGN017_MCF10A.TP53.M_24H:P06

Organism: Homo sapiens
Source: Harmonizome dataset Carcinogenome Chemical Perturbation Carcinogenicity Signatures
Set type: small molecule perturbation
Association: gene-small molecule perturbation associations by differential expression of gene following small molecule perturbation
Measurement: gene expression by L1000 assay

reserpine 11.25 um perturbation at 24 h in MCF10A.TP53.M (Carcinogenome)

Increased expression (82):
CASP2, STK10, MMP2, SSR3, EIF2S3, ZNF652, MB, SPDEF, CXCR4, MTA2, MPC2, ADGRE5, MDM4, ABCB6, COMP, LAP3, CHN1, STRN3, EGLN3, PALMD, RNF125, HNRNPL, RBP4, ADO, HMGCR,
MOSPD1, RAB21, LDAF1, RBBP5, KLHL9, REL, NIT1, MYBPC2, CERK, CEPT1, ADGRG1, KLHL21, ITGB1BP2, IFI6, PLEKHA2, HSPB3, HNRNPH1, GNL3L, TPD52L2, MTCL1, MFAP5, PTPRS, PRPF39, KLRC4, RGCC,
ZNF587B, NUTF2, NOPCHAP1, PLN, EIF5AL1, TMPRSS3, THRAP3, DNAJA2, DNAJC17, GNLY, SLC27A6, CHST4, NCR3, SLC10A2, TESK1, ANXA4, STAP1, KIR3DL1, WDR91, ZNF701, TNNI2, ANGPTL2, ZNF224, HSPA6, ZNF221,
ALDH1B1, FRAS1, PLA2R1, PGPEP1, ZNF692, U2AF2, PDGFRB

Decreased expression (37):
- BASP1 (brain abundant membrane attached signal protein 1)
- KIF14 (kinesin family member 14)
- CDK4 (cyclin dependent kinase 4)
- COTL1 (coactosin like F-actin binding protein 1)
- CAB39 (calcium binding protein 39)
- TM9SF2 (transmembrane 9 superfamily member 2)
- EBNA1BP2 (EBNA1 binding protein 2)
- TRAPPC3 (trafficking protein particle complex subunit 3)
- AXIN1 (axin 1)
- UBE2C (ubiquitin conjugating enzyme E2 C)
- PSMC4 (proteasome 26S subunit, ATPase 4)
- NME2 (NME/NM23 nucleoside diphosphate kinase 2)
- ERAL1 (Era like 12S mitochondrial rRNA chaperone 1)
- PCCB (propionyl-CoA carboxylase subunit beta)
- NIT2 (nitrilase family member 2)
- HMG20B (high mobility group 20B)
- MSMO1 (methylsterol monooxygenase 1)
- RAD51C (RAD51 paralog C)
- PSRC1 (proline and serine rich coiled-coil 1)
- GRWD1 (glutamate rich WD repeat containing 1)
- NME4 (NME/NM23 nucleoside diphosphate kinase 4)
- EIF2B3 (eukaryotic translation initiation factor 2B subunit gamma)
- NDUFS5 (NADH:ubiquinone oxidoreductase subunit S5)
- POLR3K (RNA polymerase III subunit K)
- ELAC2 (elaC ribonuclease Z 2)
- GNG5 (G protein subunit gamma 5)
- EXOSC9 (exosome component 9)
- SORBS3 (sorbin and SH3 domain containing 3)
- UQCRH (ubiquinol-cytochrome c reductase hinge protein)
- TOMM34 (translocase of outer mitochondrial membrane 34)
- PSMG1 (proteasome assembly chaperone 1)
- RPN1 (ribophorin I)
- SUPT5H (SPT5 homolog, DSIF elongation factor subunit)
- MRPL18 (mitochondrial ribosomal protein L18)
- SNRNP25 (small nuclear ribonucleoprotein U11/U12 subunit 25)
- ATP5PD (ATP synthase peripheral stalk subunit d)
- FNDC4 (fibronectin type III domain containing 4)
